LJP009 HEPG2 24H-tanespimycin-10
Homo sapiens, Enrichr library LINCS L1000 Chem Pert

Set type: genes differentially expressed after treatment with a drug or compound
Resource: https://clue.io/

Up-regulated or higher (150):
- LRPAP1 (LDL receptor related protein associated protein 1)
- CLDN8 (claudin 8)
- PACSIN2 (protein kinase C and casein kinase substrate in neurons 2)
- TARP (TCR gamma alternate reading frame protein)
- RAB11FIP1 (RAB11 family interacting protein 1)
- CFLAR (CASP8 and FADD like apoptosis regulator)
- HSPA8 (heat shock protein family A (Hsp70) member 8)
- SLC26A2 (solute carrier family 26 member 2)
- GNA11 (G protein subunit alpha 11)
- SRC (SRC proto-oncogene, non-receptor tyrosine kinase)
- GALNT12 (polypeptide N-acetylgalactosaminyltransferase 12)
- HECA (HECA ribonucleoprotein granule regulator)
- ACP3 (acid phosphatase 3)
- LIMS1 (LIM zinc finger domain containing 1)
- KLHL24 (kelch like family member 24)
- MPZL1 (myelin protein zero like 1)
- CFTR (CF transmembrane conductance regulator)
- GRB14 (growth factor receptor bound protein 14)
- FRS2 (fibroblast growth factor receptor substrate 2)
- COL4A5 (collagen type IV alpha 5 chain)
- BTN3A2 (butyrophilin subfamily 3 member A2)
- IST1 (IST1 factor associated with ESCRT-III)
- GREB1 (growth regulating estrogen receptor binding 1)
- ELP1 (elongator acetyltransferase complex subunit 1)
- TM9SF2 (transmembrane 9 superfamily member 2)
- CDK19 (cyclin dependent kinase 19)
- BAG3 (BAG cochaperone 3)
- PDLIM1 (PDZ and LIM domain 1)
- PAPOLA (poly(A) polymerase alpha)
- CTSL (cathepsin L)
- ANP32B (acidic nuclear phosphoprotein 32 family member B)
- SLC46A3 (solute carrier family 46 member 3)
- MPPED2 (metallophosphoesterase domain containing 2)
- ATP2C1 (ATPase secretory pathway Ca2+ transporting 1)
- TSPYL5 (TSPY like 5)
- NRIP3 (nuclear receptor interacting protein 3)
- NPR3 (natriuretic peptide receptor 3)
- CCNB1IP1 (cyclin B1 interacting protein 1)
- KIAA0232 (KIAA0232)
- ATP9A (ATPase phospholipid transporting 9A)
- UBXN7 (UBX domain protein 7)
- IFT57 (intraflagellar transport 57)
- RGS10 (regulator of G protein signaling 10)
- COL2A1 (collagen type II alpha 1 chain)
- GSN (gelsolin)
- SRSF5 (serine and arginine rich splicing factor 5)
- CYTH1 (cytohesin 1)
- P4HA2 (prolyl 4-hydroxylase subunit alpha 2)
- GZMK (granzyme K)
- STOM (stomatin)
- YPEL5 (yippee like 5)
- ABCG1 (ATP binding cassette subfamily G member 1)
- DUSP22 (dual specificity phosphatase 22)
- ATP1B1 (ATPase Na+/K+ transporting subunit beta 1)
- USP12 (ubiquitin specific peptidase 12)
- HSPB1 (heat shock protein family B (small) member 1)
- BCL2A1 (BCL2 related protein A1)
- SLC11A2 (solute carrier family 11 member 2)
- TXNIP (thioredoxin interacting protein)
- HSPH1 (heat shock protein family H (Hsp110) member 1)
- RARRES1 (retinoic acid receptor responder 1)
- CD177 (CD177 molecule)
- CPB1 (carboxypeptidase B1)
- FNBP1 (formin binding protein 1)
- GLUL (glutamate-ammonia ligase)
- WAC (WW domain containing adaptor with coiled-coil)
- SFTPC (surfactant protein C)
- SESN1 (sestrin 1)
- CST3 (cystatin C)
- SCPEP1 (serine carboxypeptidase 1)
- CXCL13 (C-X-C motif chemokine ligand 13)
- BNIP3L (BCL2 interacting protein 3 like)
- IGF1R (insulin like growth factor 1 receptor)
- TMPRSS2 (transmembrane serine protease 2)
- ABCC4 (ATP binding cassette subfamily C member 4 (PEL blood group))
- BIN1 (bridging integrator 1)
- SERPINA3 (serpin family A member 3)
- WDR48 (WD repeat domain 48)
- USP3 (ubiquitin specific peptidase 3)
- ELAPOR1 (endosome-lysosome associated apoptosis and autophagy regulator 1)
- NAP1L1 (nucleosome assembly protein 1 like 1)
- FXR1 (FMR1 autosomal homolog 1)
- SPTLC2 (serine palmitoyltransferase long chain base subunit 2)
- MME (membrane metalloendopeptidase)
- C1orf115 (chromosome 1 open reading frame 115)
- BBX (BBX high mobility group box domain containing)
- ACSL3 (acyl-CoA synthetase long chain family member 3)
- NEFH (neurofilament heavy chain)
- MSMB (microseminoprotein beta)
- GNB5 (G protein subunit beta 5)
- DAB2 (DAB adaptor protein 2)
- FBXW11 (F-box and WD repeat domain containing 11)
- GMPR (guanosine monophosphate reductase)
- ALDH1A1 (aldehyde dehydrogenase 1 family member A1)
- ZDHHC7 (zDHHC palmitoyltransferase 7)
- CCNG2 (cyclin G2)
- MSX1 (msh homeobox 1)
- TBC1D4 (TBC1 domain family member 4)
- COCH (cochlin)
- ARL6IP5 (ARF like GTPase 6 interacting protein 5)
- NCOA3 (nuclear receptor coactivator 3)
- NDRG1 (N-myc downstream regulated 1)
- ACBD3 (acyl-CoA binding domain containing 3)
- CTDSP2 (CTD small phosphatase 2)
- SCGB1A1 (secretoglobin family 1A member 1)
- KLHDC10 (kelch domain containing 10)
- GPC3 (glypican 3)
- GOLM1 (golgi membrane protein 1)
- MYO10 (myosin X)
- RYBP (RING1 and YY1 binding protein)
- SFTPB (surfactant protein B)
- POLR1D (RNA polymerase I and III subunit D)
- AKAP8L (A-kinase anchoring protein 8 like)
- RNF114 (ring finger protein 114)
- HSPA1A (heat shock protein family A (Hsp70) member 1A)
- S100A8 (S100 calcium binding protein A8)
- PAK4 (p21 (RAC1) activated kinase 4)
- GLG1 (golgi glycoprotein 1)
- FOXJ3 (forkhead box J3)
- CCNG1 (cyclin G1)
- CDKN1A (cyclin dependent kinase inhibitor 1A)
- MMP7 (matrix metallopeptidase 7)
- RNF11 (ring finger protein 11)
- MAPKAPK2 (MAPK activated protein kinase 2)
- SARAF (store-operated calcium entry associated regulatory factor)
- RUNX1 (RUNX family transcription factor 1)
- SGK1 (serum/glucocorticoid regulated kinase 1)
- RAB4A (RAB4A, member RAS oncogene family)
- TMC5 (transmembrane channel like 5)
- SFTPD (surfactant protein D)
- ALCAM (activated leukocyte cell adhesion molecule)
- PSAP (prosaposin)
- CD59 (CD59 molecule (CD59 blood group))
- AIM2 (absent in melanoma 2)
- IDS (iduronate 2-sulfatase)
- KIF5B (kinesin family member 5B)
- ME1 (malic enzyme 1)
- SLC15A2 (solute carrier family 15 member 2)
- PLEKHB2 (pleckstrin homology domain containing B2)
- APOD (apolipoprotein D)
- OSBPL2 (oxysterol binding protein like 2)
- CSGALNACT1 (chondroitin sulfate N-acetylgalactosaminyltransferase 1)
- DUSP14 (dual specificity phosphatase 14)
- MKRN1 (makorin ring finger protein 1)
- STK24 (serine/threonine kinase 24)
- MTUS1 (microtubule associated scaffold protein 1)
- IGSF1 (immunoglobulin superfamily member 1)
- MXD4 (MAX dimerization protein 4)
- SLC25A36 (solute carrier family 25 member 36)
- TRAM1 (translocation associated membrane protein 1)

Down-regulated or lower (166):
ACADM, ACTG2, ADIRF, AGT, AHNAK2, ANXA1, ARHGDIA, ARHGDIB, ASCC3, ASPH, AURKB, BAZ1A, BCS1L, BPHL, BRCA1, C11orf71, C6orf120, CAPRIN2, CCND2, CD24, CDC7, CDCA4, CDH11, CEMIP, CEP55,
CHST2, CNR1, COA3, COL11A1, COL14A1, COL1A2, COL3A1, CRIP1, CX3CR1, CXCL12, CXCL14, DDX21, DESI1, DHFR, DHRS2, DPH2, DPYSL3, DUSP6, EFS, EIF5, EIF5A, ELN, EMG1, ENPP1, EREG,
ESR1, FABP5, FAM216A, FAM86B1, FTSJ1, GALE, GAP43, GATM, GGCT, GINS1, GUCY1B1, HAL, ICAM2, ID1, IER3, IFI44L, IFIT1, IFRD2, IGF1, IGKC, IGL, IPO4, ISG15, ITGB1BP1, KRCC1,
L1TD1, LOC100505650, LUM, MAD2L1, MAL, MAN1A1, MATN2, MCAM, MEA1, MMD, MPZL2, MRPL12, MRPL24, MRPL57, MTHFD1, MX1, MXRA5, NDUFAF3, NEAT1, NID1, NME1, NOC3L, NREP, NTS, OIP5,
OXLD1, PDGFRA, PHLDA1, PIPOX, PLAAT3, PLAU, PLN, PLS3, PMS1, POLE2, POLR2L, POSTN, PPP1R14B, PPP2R3C, PREB, PSRC1, PTGER3, PXMP2, PYCARD, RAD51, RBBP8, RGS5, RHOB, RNF128, RPA3,
SCG5, SERPINB2, SERPINE1, SERPINE2, SFRP1, SFRP4, SHC1, SLC25A11, SLC25A15, SLC2A10, SLC38A1, SMAD1, SORBS1, SPG11, SPTSSA, SRM, STRA13, SULF1, TAGLN, TCFL5, TDO2, TFPI2, THBD, THBS1, THBS2,
THTPA, THY1, TIMM8B, TLCD3A, TMEM158, TMEM223, TMOD1, TRIP13, TUBB6, TYMP, UBE3C, VCAN, VSNL1, XBP1, ZNF544, ZWINT
